Organism: Homo sapiens
Source: Enrichr library LINCS L1000 Chem Pert
Set type: genes differentially expressed after treatment with a drug or compound
Resource: https://clue.io/

Up-regulated or higher (2):
- HLF (HLF transcription factor, PAR bZIP family member)
- IL17RB (interleukin 17 receptor B)

Down-regulated or lower (6):
CDH1, LTF, MLLT11, PIK3C2B, PRG2, RGS2

Gene set: LJP007 A549 24H-dacomitinib-0.04
